# BRD-K18709210

Organism: Homo sapiens
Source: Harmonizome dataset LINCS L1000 CMAP Chemical Perturbation Consensus Signatures
Set type: small molecule perturbation
Association: gene-small molecule associations by differential expression of gene following small molecule perturbation
Measurement: gene expression by L1000 assay

Increased expression (257):
NBR2 IFT74 NALF1 PSME3IP1 TIAM2 PSMD7 DBF4B RPL30 MPHOSPH8 TREML2 OR51E2 IL18BP TTPAL CIAPIN1 RMI1 MYO7B CEACAM3 BOLA1 RAB21 LIMK2 PCGF3 PWP1 MORN1 PALB2 NSUN6
IMPG1 HOXC5 C10orf95 LSM6 PSMD11 APOBEC3F LGI2 TNPO2 CEP41 RPS7 NDST2 KMT2D PIGZ ZNF271P HELLS SREK1IP1 OSGEP CELA2B MFSD11 PDLIM1 ZNF804A ERAP2 REC8 ALPK1 SUCLA2
MAK RBM19 FCRL2 GNMT TARS2 NUDT9 MEIS1 ZNF701 KHDRBS2 ZFHX2 IER3IP1 TNFSF14 MRPL46 KCNA1 CMA1 WDR73 TAOK1 RPL39 PCDHA5 NIF3L1 RPLP0 TPBG HGFAC ALPI GPALPP1
KRT83 RRH RPS29 EXOG UBQLN4 LEP MRPL52 OR10H3 SLC6A7 PKD1L1-AS1 LARGE1 PLEKHA8P1 TUBGCP4 SERPINA1 RNF170 TRMO TRAM2 ANAPC10 RNASEH1 PLA2G2D MTCL2 RBMX2 IREB2 DIP2A MSMB
CIDEC ST20 TACO1 DAPP1 EXOSC2 SH3PXD2A NEURL1 DSPP PNLIPRP2 GJC2 TP63 ZNF576 RPP14 DMC1 MAPK9 GUCY1A1 TNFRSF8 HAUS2 RBPJL ODAD2 CELP MRPL57 C1GALT1C1 CBARP RPL9
DGCR6L CYP4F2 DHRS7B ZNF770 CLIC2 SNAPC5 GPR87 RFX3 SPN ZWILCH CLDN17 IL4R PDHX CHMP6 AGGF1 TLR6 NEUROD2 RPL17 RPL10A LINC01260 BATF TRIM32 MRPL16 UMPS TOE1
RLN1 NAT1 ZNF224 NLGN4Y PLA2G7 HTR2B ZNF767P DENND1B LCMT2 ZBTB44 PGS1 UPK1B OR3A3 SEPTIN8 PIK3C2B KDM8 ZNF721 CHRNB3 CASP4 TUSC3 NUDT6 PTPRCAP ZNF430 EBLN2 PSMA5
DUSP22 FAM215A SHBG RPL23A SLC6A11 CCZ1B CRYBB1 DYNC2I1 PRR11 ZSCAN9 CHRNA6 CBFA2T3 APOL1 TP53TG1 TBL1Y CASP6 MAML3 CLPX CMAS ST8SIA4 PDIA2 DCLRE1A ISOC1 SNCAIP BPHL
ZNF652 CYP24A1 CCDC177 KCNJ6 LINC01565 HINT1 PAEP FEZ2 PPBPP2 UBE2D2 ARTN DCUN1D1 RPL4 XPA MMP26 SMARCE1 FBXW12 IGFBP3 ARHGDIG CHRNA2 KRT1 CPA3 MFAP4 CD80 AANAT
FCAR NRL ABHD18 XRCC2 NDUFAF1 NFX1 OR7A10 BCL2L10 TEFM SLCO1A2 FAM186A SERPINB13 LIG3 GJA3 OPRL1 MYCNOS GFRA1 SS18 SIGLEC9 PGR PER2 OR10H1 XIAP HOXC4 MIPEP
GTF2E1 TRAPPC13 PKLR HOXA10 DPY19L1 THUMPD2 P2RX1

Decreased expression (185):
GADD45B SH3BGRL3 RNF10 MAPKAPK2 EIF2AK3 TPP1 MKRN2 COX8A PLOD1 COL4A1 NFIL3 MSN SLC39A14 TADA3 APLP2 ZPR1 COTL1 NME1 FYN ACTN1 SERPINE2 STIM1 SLC7A5 DDAH1 PLA2G15
ACBD3 IFRD1 CNPPD1 FKBP1A ARF1 DDX18 SOX9 SDCBP TMEM147 SLC3A2 PTPRK CDH13 C1orf159 GSPT1 POLR2L SNRNP200 NDRG1 CARS1 RELA NEU1 ARL8B IFITM2 POFUT2 SAC3D1 LONP1
VIM HLA-F-AS1 HDAC5 GRN LRRC59 TRIM3 XYLT1 FXR2 SUN1 NPC2 DDX41 DRAP1 ADM ENG PRSS8 CHCHD7 TUBA4A H2BC5 VGLL4 MTMR12 TFIP11 ZRSR2 PPM1F U2AF2 PCSK7
DMPK NAV2 INSIG2 RCAN1 PPP1R15A CNGB3 RSAD1 LBH PICALM MYO6 STXBP1 HTRA1 RAB1B ARCN1 CELSR3 PLD3 GSR CDC34 CLIP2 HSPBP1 BHLHE40 DAP KLF10 PPME1 SRPX
MIR600HG PLOD3 SF3B2 CDR2 SAE1 PPP3CC SNTA1 THAP9-AS1 FAM168A ADARB1 IFI30 P4HA2 SND1 UBE2S PAK4 MAP3K11 ANKRD13C-DT NCKAP1 MSL2 KDELR2 DGKD DNM2 RAB11FIP5 SPAG9 IFITM3
DGKZ PRSS53 RBCK1 EIF4H VAMP3 CRCP STX3 SQSTM1 ZNF408 TPST2 MLF1 CLPB SIPA1 COXFA4L2 ATP6V0C ZNF263 DMWD EDF1 CCNI MAP2K3 CA5BP1 RALA GSK3A TSPAN4 GLUD1
KPNA4 HBS1L AKAP8L DNAJC4 CD81 ENO1 TECTA DYRK3 ATG4B RAP1GAP2 KLHL21 ARHGEF12 CEBPG NOC2L CA10 RUVBL2 TAF10 FAM53C GYS1 RRN3 ZNF365 IKZF5 RTN3 GNG12 PAQR3
UBA5 ESM1 EI24 RAB6A RRBP1 PMM1 CTSB PARVA CD151 ASNS
